ZNF184
Homo sapiens, CM4AI KOLF21J CRISPRi Gene Perturbation Atlas, Harmonizome

Up-regulated genes (199):
A1CF, ABCA10, ABCD2, ACAD9, ACP5, ADAD2, AHRR, AKNAD1, ANXA9, APOL3, AQP7B, ARHGEF4, ARL14EPL, BAIAP3, BLNK, BLTP2, BTNL9, C19orf12, C1QTNF7, C2CD4B, C3AR1, C7orf57, C8G, CAMP, CBLN4,
CCDC154, CCL27, CCL5, CDC20B, CEACAM8, CEBPE, CFAP276, CFC1, CHST10, CHST5, CHTF8, CLCA4, CLDN14, CLDN16, CLDN9, CLEC20A, CLEC2A, COLEC10, CPA5, CRELD2, CSF1R, CSNK1A1L, CYP2E1, DERPC, DHX37,
DMBT1, DNAAF6, DST, EPPIN, ERVV-1, ESAM, FAM107B, FANCM, FBXL18, FES, FGFBP2, FOXA2, FRMD6, GABRG1, GALNS, GATA1, GDF10, GFRAL, GLT6D1, GRIA2, GSK3A, HKDC1, HPS5, HS3ST1, HTR2B,
IHO1, IL1R1, IL31RA, ITGB1, KL, KLHDC7B, LMO1, LOC124901449, LRRC25, LRRC71, LY86, LYVE1, MAPK11, MARVELD2, MC4R, MEIKIN, MEIOSIN, MEOX1, MINDY4B, MPP1, MRS2, MSX2, MT1M, MUC17, MUC22,
MYL9, MZT1, NABP1, NAT2, NCKAP1L, NOP53, NPFFR1, NRN1, NSG2, NUFIP2, NUTM2F, OLAH, OPALIN, OR10AG1, OR13A1, OR1K1, OR2A12, OR2A5, OR52H1, OR9H1, OSGIN1, PCDHGB3, PDZK1, PGBDF, PITPNM2,
PITX3, PLAAT2, PLCD4, PLGLB1, PLVAP, POU5F2, PPOX, PRDM12, PRELP, PRRC2B, PRSS54, PTGS1, RBMS3, RBP4, RDX, RHEX, RIIAD1, RIPK3, RNF113B, RNF130, RSPH10B, S100P, SERPINB2, SLC35G5, SLC3A2,
SLC44A1, SLC45A2, SLC7A4, SMIM38, SNRNP40, SOX7, SPHKAP, SPICE1, SPMAP2L, SPMIP10, ST3GAL2, STING1, STK40, STYXL2, SUMO4, TAF1L, TAS2R10, TAS2R41, TCEA3, TCP11, TEX29, TGM7, TLR7, TMEM270, TMIGD3,
TMTC3, TNIP3, TP73, TPPP3, TRARG1, TRIM43B, TRIM74, TRPC5OS, TRPM5, TRPV5, TSPAN8, TYW1B, UBB, VCX3A, XCR1, YTHDC1, ZAP70, ZBED1, ZBTB18, ZNF560, ZNF593OS, ZNF69, ZNF724, ZSCAN16
